Organism: Homo sapiens
Source: Harmonizome dataset CMAP Signatures of Differentially Expressed Genes for Small Molecules
Set type: small molecule perturbation
Association: gene-small molecule associations by differential expression of gene following small molecule perturbation
Measurement: gene expression by microarray

Increased expression (96):
ADGRB1, ALDH3B1, ALOXE3, ARHGEF10L, ATP8B2, BCAN, BIRC7, BMP2K, CACNA1A, CALB2, CAMKV, CD101, CDH6, CDHR2, CHI3L1, CLTA, CNTFR, COMT, CORT, CPM, CRYBG2, DGCR8, DLGAP4, DNAH7, DNAJC4,
DSPP, EIF1, EXD3, FBRS, FBXO2, FGF6, FGFR1, FSCN1, GAL, GAP43, GIT1, GNL1, GOLGA8A, HAMP, HMGA2, INSR, IQCC, KCNJ5, KIR2DL5A, L1TD1, LAMA2, LILRA4, LIMS2, LPAR1, MIIP,
MRC2, MT3, MTF1, MUC5AC, MYF6, NDRG2, NFKB2, NOS1, NPEPL1, NPIPB15, NPPA, OMG, OR10H1, PARVA, PDGFB, PLCG1, PLD2, POLH, PRDM5, PRLH, PRODH2, PTN, RAB2A, RAB40B, RNF39,
RPL7, SCN10A, SCN5A, SORBS3, SPAG9, SPDEF, SRPK3, TCF3, TMCC2, TNFRSF10C, TRAPPC14, TRAPPC9, TUBA4B, TUT1, UBE2NL, VGF, VIPR2, WWP2, ZFHX2, ZNF688, ZZEF1

Decreased expression (100):
VKORC1 APOC2 WASHC3 PPP4C PIN1 DHX8 MTG1 ACACA PIP5K1C TST KLHL21 TNS3 OSGEPL1 AKT1 NINJ1 AVEN NAGPA MYLIP NCAPH SPR PSKH1 TARS2 CAPN1 CFL1 ZDHHC18
RASSF1 PAGR1 SLC25A28 AREL1 AAAS CDCA8 ERCC2 MON1B PTOV1 PIGT ZBED1 ANKRD40 CDK2AP2 PTPRCAP LAMP5 USP5 TMEM106C ARL4A COMMD9 CTDP1 QPRT USB1 BAK1 VPS28 TRNAU1AP
SAC3D1 HIRIP3 MZT2A FBXL6 SLC9A8 ORC1 LTA4H OGDH JMJD4 PCTP CCNL2 CST7 TGFBRAP1 PLEKHM2 DHRS7B JUNB CD151 PALS2 PRRC1 RBM10 ZDHHC4 MAFB AP1G2 NSUN5P1 SRGAP2
CYC1 CHAC1 HMGB3P1 WDR6 DOLK PGS1 KRABD4 UBE2M BCL7C H1-10 MPG PHKG2 SLC39A4 MYL6B TTPAL RAB4B SNX17 NVL MUTYH IFITM3 MRPS34 NADSYN1 RNF167 EMC9 GOLGA3

Gene list: clopamide-1605
